Organism: Homo sapiens
Source: Harmonizome dataset LINCS L1000 CMAP CRISPR Knockout Consensus Signatures
Set type: gene perturbation
Association: gene-gene associations by differential expression of gene A following perturbation of gene B
Measurement: gene expression by L1000 assay

Increased expression (250):
RPS4Y1 PUF60 DEGS1 SLIT2 GNAS MBD1 NVL FCGBP BCHE SCRIB REEP1 RAMP1 CX3CR1 PTCH1 UBE2S TM9SF3 PLAT SMC1A SPON2 FASN EFNB2 CYC1 IGFBP1 GPM6A CNPY3
H2AX EEF1D EPHB2 ITM2A C1QB CPSF1 RNASE1 DACH1 CP ZBTB20 MBL2 AKR7A2 BAD AMIGO2 ABCC3 KCTD12 PBK BOP1 TNIK MLPH ADORA2B MTUS1 NR4A2 SLCO2B1 COL4A5
PTN NELL1 NAT1 MTDH PRKDC SARAF TMSB15A LAPTM4B LY6E GTSE1 NUCKS1 GPAA1 ECI2 CASP10 SRPX MS4A6A AGR2 C8orf33 NLGN4X KANK2 JAM3 CDC20 SLC4A4 CD99 AXL
NSD2 FOXF1 SREBF1 MLF1 HMGCS1 PMP22 AGAP1 ZFPM2 CH25H ANOS1 C1QA DOCK4 RAB40B DLG5 MUC16 KIF13B NIPSNAP2 OTULINL RHOBTB3 PTP4A3 LGALS1 TRMT5 CHEK2 RAD21 PTP4A2
NNMT PCSK1 TBXAS1 NKX2-2 A2M LRIG1 COL3A1 TACC3 PLEC ADO MOXD1 ABCA8 SRSF6 DCPS ASRGL1 PDGFRA AURKB LAMP5 NMU SLC7A11 CD163 DLK1 CSF1R ADD1 HMGB2
WWTR1 PLEKHA5 PDZD2 FCGR2A SORL1 NHS ALDH1A2 NR2F1 ADORA3 LPAR1 SPIN1 LAMA4 TBC1D12 PSRC1 KIF20A PSD3 IFNAR2 SLC39A4 DHFR CTBP1 CLCA1 COL6A2 FABP1 SPON1 SLC20A1
GPSM2 RGS1 EGR3 HNRNPA3 C3 MTA1 KLHL23 S100B PDLIM3 SLC52A2 COL1A2 LIMCH1 OGFOD3 BHLHE41 AKR1B1 CD302 EGR2 SOX17 ZFHX4 MAN1C1 C3AR1 F2R TAC1 MVB12B SYBU
CHN2 BRD2 SLCO1B3 GAS6 RNF130 NID2 MAP1B ATP5ME SIGIRR RCAN2 QKI ADGRF5 TUBA1A PLCB3 GNA11 LGR5 PLA2G2A GPR37 PRKCSH PLEKHB1 GOLPH3 BIN1 IGF1 HELLS DPYSL3
SUV39H1 BMI1 CHP2 DDAH1 SCG5 ANKRD11 TRIP13 ADGRG2 MYO5C OSBPL3 STAB1 SPA17 FRZB SIDT2 VSIG4 CDC45 KIAA0232 RAB20 CHD4 CCT5 COQ2 HMGB3 UCP2 NID1 COL14A1
MFAP2 DGAT1 HAMP NINJ2 CFH CFTR CIT LIG1 PRUNE2 PARP4 HMGN2 SPP1 SYNGR3 KRT20 TRIM28 NAA15 MXRA5 SLC16A3 SPRY1 SNX7 SRPRA TTC12 ANKRD10 ABCA2 USP13

Decreased expression (249):
S100A8, S100A9, CSTA, KRT17, KRT14, TPD52L1, LTF, ADM, KRT5, S100P, S100A12, CDH3, ISG20, KRT15, SERPINB5, KRT6A, SERPINB2, SPRR3, CYP1B1, MMP9, SPRR1B, KRT13, CRISP3, KRT6B, IL1RN,
ELANE, MT1X, FXYD3, TM4SF1, SLPI, BTG1, ANXA1, TRIM29, CXCL13, CITED2, KRT16, SPRR1A, DNMT3A, ABLIM1, ADIRF, RND3, TACSTD2, DEFA4, MS4A1, MSMB, DSG3, GSTP1, BEX1, DEPP1, BTF3P11,
TRIM22, SLC6A14, CD52, SUPV3L1, SPRR2B, GABRP, MXI1, BCL2A1, RHCG, RAB29, CEACAM6, HBD, CEACAM1, CSTB, IRF6, TP53I3, CDK14, AZU1, MT1G, PAX5, MPO, GPRC5A, RRAGD, PCOLCE2, LYZ,
PKP1, PERP, RALB, CDKN1A, SINHCAF, CD79B, PPL, RHOB, SIRPA, HK2, CD9, SERPINA1, RBM34, IGFBP5, SLC16A1, DRAM1, SULT1C2, SAT1, MT1HL1, RASGRP1, STC2, SFRP1, S100A7, IL32, CYP27B1,
TGIF1, PHLDA1, ANO10, IRAG2, STX7, DNAJA3, H2AC6, ANXA3, H2BC5, COG7, S100A2, SLC2A5, DUSP5, FABP4, S100A14, CD55, BCL11A, DAXX, NCF2, MT1E, HDDC2, HBB, PLSCR1, PPP1R3C, RIPOR2,
PDZK1IP1, PI3, PRTN3, SLC6A8, TCL1A, ORM1, SORBS2, LYPD3, AIM2, VSNL1, POLR2D, IGFBP6, WIF1, CD59, GM2A, CHIT1, NDRG1, BLNK, MT1H, ZDHHC6, AZGP1, VPREB3, MREG, CLCA2, SWAP70,
SPTBN1, LAMC2, CXCR4, MS4A3, PIP4K2C, MALL, TERF2, AHSP, POU2AF1, GADD45A, RGS13, CD19, TDRD12, AFTPH, CAST, CNN3, SYNE3, FGG, SLC2A1, PSCA, CRABP2, FCN1, CTSG, CLIC3, MAL,
YPEL5, HSPA1A, SH3YL1, EAF2, RFTN1, SIRT3, RAB21, FOLR1, CCN3, ABHD5, LAMP3, GALNT14, CCNG2, DGKA, CIAO3, TSPAN1, GJA1, POSTN, SLC4A1, MMP8, ZFP36L2, ALB, CEACAM8, NFE2L1, RPS26,
IFI30, CARMIL1, STK26, STATH, BBOX1, RNASE3, PDE8B, MT1F, CNOT4, TP63, GRN, CXCL12, RAB9A, LY6D, CORO1C, DIO1, XIC, POLG2, MAP1LC3B, COCH, SLC31A2, DNAJB9, DNM1L, QPCT, TARP,
KLHL24, GABARAPL2, ACP1, SH3GLB1, SERPINB3, BMP2, PRAME, CEMIP, NOP10, RNASE2, HLA-DOB, CXCL11, ELMO1, PCLO, IFIT3, CTSE, GDPD3, RNF128, TMEM131L, CA2, G0S2, CD38, IFIH1, BMAL2

Set: TREM2
triggering receptor expressed on myeloid cells 2. This gene encodes a membrane protein that forms a receptor signaling complex with the TYRO protein tyrosine kinase binding protein. The encoded protein functions in immune response and may be involved in chronic inflammation by triggering the production of constitutive inflammatory cytokines. Defects in this gene are a cause of polycystic lipomembranous osteodysplasia with sclerosing leukoencephalopathy (PLOSL). Alternative splicing results in multiple transcript variants encoding different isoforms. [provided by RefSeq, Nov 2012] (NCBI Entrez Gene Database, 54209)
Link: https://ncbi.nlm.nih.gov/gene/54209
